Organism: Homo sapiens
Source: Enrichr library LINCS L1000 Chem Pert
Set type: genes differentially expressed after treatment with a drug or compound
Resource: https://clue.io/

Up-regulated or higher (43):
ADCY2, ADD3, ADH5, AKT1, ARID5A, ASMT, ASRGL1, BCAT2, C5, CABP5, CCKAR, CD40, CD53, CD55, CDHR1, CDKN2D, CEP72, COL8A2, CRBN, CREB1, CRTAP, CSHL1, CTF1, CYP2W1, DCAF10,
DPT, EPN2, FERMT2, FZD1, GRID2, HACD3, HSD17B11, IDH2, JUN, MAIP1, MVB12B, NOTCH1, P2RY2, PPFIBP2, RRP8, SNCA, STX1A, STXBP2

Down-regulated or lower (13):
- ADGRA2 (adhesion G protein-coupled receptor A2)
- ANAPC5 (anaphase promoting complex subunit 5)
- ANKRD36BP2 (ankyrin repeat domain 36B pseudogene 2)
- AP4S1 (adaptor related protein complex 4 subunit sigma 1)
- APAF1 (apoptotic peptidase activating factor 1)
- BCL6 (BCL6 transcription repressor)
- DSN1 (DSN1 component of MIS12 kinetochore complex)
- FXYD3 (FXYD domain containing ion transport regulator 3)
- GFI1B (growth factor independent 1B transcriptional repressor)
- KIFBP (kinesin family binding protein)
- OXCT1 (3-oxoacid CoA-transferase 1)
- PAFAH1B3 (platelet activating factor acetylhydrolase 1b catalytic subunit 3)
- RECK (reversion inducing cysteine rich protein with kazal motifs)

Set: CPC004 VCAP 24H-cyclosporine-10.0
